# CPC006 A375 24H-tw 37-10.0

Organism: Homo sapiens
Source: Enrichr library LINCS L1000 Chem Pert
Set type: genes differentially expressed after treatment with a drug or compound
Resource: https://clue.io/

Up-regulated or higher (180):
AASS ABCA4 ABCA5 ABCA6 ACTL7B ADCY2 AFF1 AKR1B1 AKT1 ALDH1L1 ALG8 ANGPT2 ANP32A AP3D1 APBB1 APMAP AQP1 ARHGAP19 ARHGAP28 ARHGAP35 ARHGEF3 ATOSB ATP5F1D ATXN2L AURKA
B4GALT4 BAP1 BRD3OS C11orf71 C1QA CACNA1G CACNG4 CACNG5 CALM3 CAPN10 CBLL1 CCDC144A CCDC25 CCKBR CCL25 CCND1 CCND2 CCR9 CD244 CDKN2D CEP104 CEP72 CEP76 CHD8 CLCNKB
CLN8 CMAS CNMD COL1A1 COLQ CPD CTBP2 CYP51A1 DCAF11 DDX28 DECR2 DGCR6L DICER1 DIP2C DLEC1 DLG4 DR1 DTNA DYNLT1 EDA EIF1AX EPB41L2 EZH2 FAM186A FBXL12
FLJ42627 FOXN3 FOXRED2 GABRB3 GHR GLUL GMFB GNG5 GPC4 GRN GSAP GTF2H3 GUF1 GZMA HADH HAVCR1 HIC2 HIGD1B HIGD2A HINT1 HIPK3 HLF HNF4G HNRNPAB HOMER2
ICA1 IDS IGKC IL13RA1 IL6ST INF2 IRS4 ITGA7 ITGB5 JPT2 KCND3 KCNJ12 KIF5B KIF5C KLHL35 LAMB4 LAP3 LHX1 LSM14A MAPRE3 MARS1 MOG MPC2 MTERF3 NABP1
NKAPD1 NOSIP NOX4 NPHP1 NPHP4 NPHS1 NPM1 NPM3 NR0B1 NR0B2 NUDT21 OAT OGFRL1 OR7A5 P2RY13 PAGR1 PATJ PAX4 PGGT1B PIP PIP4K2A PLCE1 PLS1 PPCS PPFIA1
PPFIBP2 PPIA PRCP PRPF18 PSMG1 PTK2B PTMA RANBP9 RGS10 RNF19B RPAIN SIRT3 SMNDC1 TALDO1 TANC2 TBC1D1 TCERG1 TCP10L3 TGFB2 TLCD3A TM2D1 TRAM2 UBTD1 UCP3 ULK2
UTP14A WSB1 ZNF148 ZNF273 ZNF512B

Down-regulated or lower (282):
ABCD1, ACAT1, ACKR4, ACOT13, ACOT7, ACTB, ACTR5, ADAMTS2, ADCY1, ADCY2, ADD3, ADGB, ADGRB3, ADGRE5, ADI1, ADO, AGXT, AHI1, AJAP1, AKAP6, AKR1C1, ALDH6A1, ALDOAP2, ALG5, AMBN,
AMOT, ANKRD27, ANO2, AP3S2, AP4S1, APAF1, APP, APPBP2, ARAP3, ARFIP1, ARHGAP15, ARHGAP25, ARHGDIB, ARHGEF10, ARHGEF40, ARID1A, ARL4C, ARMCX5, ASB1, ASS1, ATAT1, ATM, ATP2B1, ATP5MJ, ATP5PB,
ATP6V1D, ATP8B4, ATXN7L1, BABAM2, BACE2, BCAP29, BCAT1, BCL6, BDH1, BHLHE40, BHMT2, BRIX1, BTN3A1, C2, C2CD2, CABP1, CACNA1I, CACNA1S, CACNB1, CADM4, CAMSAP2, CANT1, CAPNS1, CAPRIN1, CASK,
CASP10, CASP3, CASP7, CCDC28B, CCL22, CCR3, CCT3, CCT7, CCT8L2, CCZ1, CD47, CD6, CD7, CD84, CD86, CDC14A, CDC16, CDH18, CDH2, CDKL5, CEBPB, CENPM, CEP135, CES3, CFLAR,
CHEK2, CHIC2, CHL1, CHMP2B, CLIC4, CLN3, CNIH1, CNN3, CNOT4, CNOT6, CNTLN, COL10A1, COL18A1, COL1A1, COL4A6, COL5A1, COPB2, COX11, COX7A2, COX7B, CPSF7, CRIM1, CRIPT, CRY2, CRYGC,
CSGALNACT2, CSNK1A1, CTNNA1, CTSE, CUL4A, CXCL1, CYBB, CYP19A1, CYP2C9, CYP2D6, CYP3A43, DAXX, DBN1, DCAF13, DCAF7, DDR2, DEGS1, DENND4C, DENR, DHFR, DIAPH1, DLGAP5, DLK2, DLX4, DNAH3,
DNAJC1, DOT1L, DUSP3, DYRK1B, EAF2, EBP, EED, EGFR, EID1, ELF1, ELK1, ELMO1, EMC9, ETAA1, ETV5, FAM184A, FAM53B, FAN1, FANCA, FBXO5, FBXW4P1, FCAR, FER, FERMT2, FETUB,
FGF18, FGF5, FGFR2, FGFR3, FH, FLJ11292, FLOT1, FOLH1, FOXN2, FRS2, FUBP1, FXR1, GABRG2, GABRR2, GADD45A, GAL, GARNL3, GFI1B, GGTLC2, GK, GMIP, GML, GMPR2, GP2, GPATCH3,
GPLD1, GPX7, GRAMD1C, GRIN1, GRK3, GSDMD, GTF2A1, GTF2H4, GYG2, H2AC8, H2BC5, H2BC8, HAMP, HCN2, HFE, HIF1AN, HNRNPA1, HNRNPH2, HOXA6, HPCAL4, HRH4, HROB, IKBKE, IL1B, IL6,
ITGAE, JMJD6, KCND3, KHDC4, KIFBP, KPLCE, KRAS, LDLRAP1, LINC00574, LSR, MAGEB2, MELK, MINDY1, MSH6, NALF2, NENF, NGRN, NOC2L, NPEPL1, NRAS, NTRK2, OXCT1, PCM1, PLEKHJ1, PLEKHM1,
PPIG, PSME2, PTK2, PUF60, RAB31, RAB4A, RADX, RALB, RMC1, RNMT, RPAP1, RPN1, RRN3, RUVBL1, SACK1E, SCP2, SPR, STAT5B, STX1A, TEDC2, TFDP1, TIMM17B, TM9SF3, TMEM259, TNFRSF4,
TOR1A, TRIB1, TRIM2, WASF3, WDTC1, ZNF862, ZSCAN2
